Organism: Homo sapiens
Source: Harmonizome dataset Tahoe Therapeutics Tahoe 100M Perturbation Atlas
Set type: drug perturbation
Association: gene-drug perturbation associations by differential expression of gene following drug perturbation
Measurement: gene expression by RNA-seq

Increased expression (100):
- RPS6 (ribosomal protein S6)
- HSP90AA1 (heat shock protein 90 alpha family class A member 1)
- MAML2 (mastermind like transcriptional coactivator 2)
- NFAT5 (nuclear factor of activated T cells 5)
- FNDC3B (fibronectin type III domain containing 3B)
- SMURF2 (SMAD specific E3 ubiquitin protein ligase 2)
- SLC12A2 (solute carrier family 12 member 2)
- INTS6 (integrator complex subunit 6)
- TMSB10 (thymosin beta 10)
- ZSWIM6 (zinc finger SWIM-type containing 6)
- RPL37A (ribosomal protein L37a)
- SAMD4A (sterile alpha motif domain containing 4A)
- ABTB2 (ankyrin repeat and BTB domain containing 2)
- EGFR (epidermal growth factor receptor)
- PMEPA1 (prostate transmembrane protein, androgen induced 1)
- EHBP1 (EH domain binding protein 1)
- RPS27A (ribosomal protein S27a)
- SMAD3 (SMAD family member 3)
- IMMP2L (inner mitochondrial membrane peptidase subunit 2)
- VCL (vinculin)
- RPS12 (ribosomal protein S12)
- ZBTB20 (zinc finger and BTB domain containing 20)
- IFRD1 (interferon related developmental regulator 1)
- PTPRK (protein tyrosine phosphatase receptor type K)
- PDE4D (phosphodiesterase 4D)
- MYO1E (myosin IE)
- RPS21 (ribosomal protein S21)
- BPTF (bromodomain PHD finger transcription factor)
- ARIH1 (ariadne RBR E3 ubiquitin protein ligase 1)
- BCL2L1 (BCL2 like 1)
- ROCK2 (Rho associated coiled-coil containing protein kinase 2)
- APLP2 (amyloid beta precursor like protein 2)
- CEMIP (cell migration inducing hyaluronidase 1)
- TBC1D8 (TBC1 domain family member 8)
- GMDS (GDP-mannose 4,6-dehydratase)
- SERPINE2 (serpin family E member 2)
- CDK13 (cyclin dependent kinase 13)
- AGAP1 (ArfGAP with GTPase domain, ankyrin repeat and PH domain 1)
- TPT1 (tumor protein, translationally-controlled 1)
- CTBP2 (C-terminal binding protein 2)
- GOLGB1 (golgin B1)
- CADPS (calcium dependent secretion activator)
- PITPNC1 (phosphatidylinositol transfer protein cytoplasmic 1)
- HERC4 (HECT and RLD domain containing E3 ubiquitin protein ligase 4)
- RAD51B (RAD51 paralog B)
- RPS19 (ribosomal protein S19)
- NEBL (nebulette)
- PDLIM5 (PDZ and LIM domain 5)
- KCNH8 (potassium voltage-gated channel subfamily H member 8)
- SETX (senataxin)
- AKAP12 (A-kinase anchoring protein 12)
- CEMIP2 (cell migration inducing hyaluronidase 2)
- ATXN1 (ataxin 1)
- CSNK1A1 (casein kinase 1 alpha 1)
- NRP1 (neuropilin 1)
- HIVEP2 (HIVEP zinc finger 2)
- TIMP2 (TIMP metallopeptidase inhibitor 2)
- PARD3B (par-3 family cell polarity regulator beta)
- BAZ1A (bromodomain adjacent to zinc finger domain 1A)
- ASPH (aspartate beta-hydroxylase)
- TRIO (trio Rho guanine nucleotide exchange factor)
- DNAJC5 (DnaJ heat shock protein family (Hsp40) member C5)
- ZCCHC7 (zinc finger CCHC-type containing 7)
- EIF3A (eukaryotic translation initiation factor 3 subunit A)
- LIMS1 (LIM zinc finger domain containing 1)
- ZMYND8 (zinc finger MYND-type containing 8)
- UBC (ubiquitin C)
- PPP1R15A (protein phosphatase 1 regulatory subunit 15A)
- CUX1 (cut like homeobox 1)
- EZR (ezrin)
- SLC20A2 (solute carrier family 20 member 2)
- EPB41L1 (erythrocyte membrane protein band 4.1 like 1)
- RPS8 (ribosomal protein S8)
- FAM107B (family with sequence similarity 107 member B)
- RPS4X (ribosomal protein S4 X-linked)
- SDK1 (sidekick cell adhesion molecule 1)
- NR6A1 (nuclear receptor subfamily 6 group A member 1)
- ASAP1 (ArfGAP with SH3 domain, ankyrin repeat and PH domain 1)
- SLC38A2 (solute carrier family 38 member 2)
- RPL31 (ribosomal protein L31)
- SMYD3 (SET and MYND domain containing 3)
- AKAP9 (A-kinase anchoring protein 9)
- RPS3 (ribosomal protein S3)
- EIF4G3 (eukaryotic translation initiation factor 4 gamma 3)
- RPL23 (ribosomal protein L23)
- LRRFIP1 (LRR binding FLII interacting protein 1)
- EEF1G (eukaryotic translation elongation factor 1 gamma)
- PDXDC1 (pyridoxal dependent decarboxylase domain containing 1)
- CTDSPL (CTD small phosphatase like)
- RABGEF1 (RAB guanine nucleotide exchange factor 1)
- OSBPL10 (oxysterol binding protein like 10)
- ATXN2 (ataxin 2)
- AHNAK (AHNAK nucleoprotein)
- RUNX1 (RUNX family transcription factor 1)
- CTNNA1 (catenin alpha 1)
- SHB (SH2 domain containing adaptor protein B)
- XRCC5 (X-ray repair cross complementing 5)
- RPS17 (ribosomal protein S17)
- TEAD1 (TEA domain transcription factor 1)
- YAP1 (Yes1 associated transcriptional regulator)

Decreased expression (100):
CTNNB1, H1-0, YWHAZ, RBM39, HSPA5, RAD21, MATR3, PTMA, USP3, KDM3A, RAB1A, ITGB1, TMEM123, NCKAP1, FTH1, NAMPT, ZNF292, GOLGA4, SPAG9, CANX, GARS1, HSP90B1, ELF3, RYBP, KMT2C,
NDFIP1, LMTK2, STT3B, SLC25A36, ERO1A, KMT2E, TFG, TSC22D2, ARL6IP1, XPO1, FMR1, FXR1, GAPDH, EIF4G2, EIF1, SNX9, MACC1, PDIA3, SEPTIN7, CLINT1, SLC20A1, CAPZA2, MAP3K2, GPRC5A, RHEB,
KDM7A, EPCAM, ARFGEF2, TRA2A, GORASP2, LOC112694756, DSPP, EIF4A2, NEK7, COPB1, LUC7L2, PLAUR, CCND1, SQSTM1, PPP1CB, SUCO, H3-3B, PIK3C2A, TAF1D, VAPA, AFDN, TGFBR2, SCD, HBP1, TMSB4X,
ZC3H15, CHMP2B, SF1, CKAP5, IPO7, EPS8, ARHGEF12, HNRNPA3, MTMR3, UBQLN1, HNRNPK, ZDHHC20, MKI67, CXADR, RBM33, COPB2, GNA13, HMGB2, IRF2BP2, OXR1, AGFG1, ZFAND3, PERP, GPSM2, FAR1

Gene list: Pasireotide (acetate)_SW1417
Pasireotide (acetate) perturbation in SW1417 cell line (Tahoe Therapeutics)
